Organism: Homo sapiens
Source: Enrichr library RNAseq Automatic GEO Signatures Human
Set type: genes differentially expressed between conditions of a GEO RNA-seq study

Up-regulated or higher (250):
AC068533.7 ACP3 ADAM11 ADAMTS1 ADAMTS19 ADAMTSL2 AKR1C3 AMPH ANKRD50 ANPEP APOC1 AQR ARMCX4 ARPP21 ASTN1 ATP8A1 BBS9 BLMH BMP4 BRINP3 CACHD1 CACNA1D CACNA1G CADM3 CAND1
CARMIL1 CCDC33 CCZ1 CD96 CDH12P2 CDH17 CDKN1C CENPBD1P CEP126 CH17-5A7.1 CHST9 CNPY3 CNPY4 CNRIP1 CNTN5 CNTN6 COL5A2 COL9A3 COLEC12 CORIN CPNE4 CPSF6 CPT1C CPXM1 CRHBP
CRIP1 CRIPTO CTD-2561J22.2 CTD-2666L21.1 CTTNBP2 CXCL12 DDX43 DEGS1 DHRS4L2 DIRAS3 DRD1 EDNRB EGFEM1P EGFLAM ELAPOR2 ELOVL2 EPHA3 ERP29 ETAA1 ETV1 EXTL3 F8A1 FADS1 FAM163B FAM27E3
FLT1 FREM1 FUS FZD1 GALNT13 GATM GDF11 GLUD2 GNAO1 GPC3 GPR158 GREP1 GRID1 GSTT1 GTF2H2B GUSBP9 GXYLT2 GYPC HAS2 HLA-DPA1 HNRNPLL HNRNPM HOXB2 HOXB3 HOXB4
HOXB5 HOXB6 HPSE2 HS2ST1 HSD17B14 HSPA12B HYDIN2 IDH1 IGFBP5 IGLON5 IHO1 IRX4 ITGA1 ITGA8 ITM2C JAM3 KBTBD7 KCNH7 KCNJ3 KCNN1 KCTD12 KDR KNDC1 LAMA4 LHFPL2
LHX2 LHX8 LIX1 LPAR3 LRRC4C LRRN4 LRRTM1 LRRTM4 LTBP4 LYPD6 MAGED2 MAN1A1 MAP1A MATN2 MDK MEGF10 METTL24 MME MMP2 MRGPRF NAP1L1 NASP NCCRP1 NDNF NFAM1
NFATC4 NID2 NKD2 NPFFR2 NPW NPY1R NQO2 NR1H3 NRXN1 NUTM2E NYNRIN ODAM OLFML3 OOEP OTOGL PC PCDH9 PCDHB18P PCDHGA7 PCOLCE PDCD4 PDE3A PDGFRL PGGHG PJA1
PKHD1L1 PLPPR4 PLXNA4 POM121B PRKD1 QNG1 RAMP2 RBM12 RBM43 RBM46 RFC4 RGL1 RHEBP2 RNASEL ROBO2 RP1-27O5.3 RP11-313J2.1 RP11-641D5.1 RP11-98J23.2 RPGRIP1 RPL9P8 RPS9 RSPO2 SC5D SCN7A
SCUBE3 SDC3 SEC62 SELENBP1 SEMA6A SEMA6B SEPTIN2 SEPTIN6 SERF1A SERPINF1 SFRP5 SH3BGRL SHOX2 SLC7A3 SLITRK2 SMN1 SMTNL2 SNCAIP SORD SPSB2 SSTR1 SVEP1 SYNE2 SYNPO2 TBX5
TCAF1 TCF21 THNSL2 TMEM119 TMEM263 TMEM35A TMSB15A TPM3P9 TRH TRO TYRP1 UNC5B VCAN VIRMA WNT2 XPO1 XXYLT1 ZAP70 ZNF229 ZNF491 ZNF578 ZNF677 ZNF680 ZNF681 ZNF736

Down-regulated or lower (250):
ABC14-864958H18.2 AC006116.27 AC093642.5 ACP6 ACSM2B ADAMTSL4 ADCK2 ADIPOR1 ADIRF AKTIP AP006285.1 AP006285.2 ARHGAP27 ARHGEF16 ARHGEF28 ASB14 ASB4 ATG16L1 ATG9A ATP6V0A1 ATXN3 BCL2L1 BHLHE41 C10orf67 CAMKK2
CAMSAP3 CARS1 CCDC93 CCL21 CD160 CEACAM19 CEBPG CENATAC CFLAR CHM CITED4 CLIP4 CLTB CNPPD1 COL22A1 COL4A3 CPNE1 CPTP CPVL CSGALNACT2 CTD-2124B8.2 CTIF CTNS CTSH CYB5R1
CYTH3 DAW1 DEF8 DENND2C DENND3 DEPP1 DNAH11 DNAJB6 DPAGT1 DPH2 DUSP14 EAF2 EFHD1 EFNA1 EIF1AX EMP1 EPPK1 ESRRA EXPH5 F8A3 FAM110C FAM171B FAR2P4 FBXO25 FBXO31
FBXO48 FBXO6 FBXW12 FCMR FGD4 FGF12 FGF5 FOLR1 FRMD4A GEMIN8 GNAZ GPD1 GPR37 GSG1L GSKIP GSN HEG1 HLA-F HLA-H HOPX HR HSD17B3 HSD17B8 IFIT5 IFRD1
IGHMBP2 INPP5K IRF5 ITGB1BP1 ITGB2 JMY JUP KBTBD11 KCNF1 KIT LAMA5 LARP4B LBH LDAF1 LLGL2 LLNLF-176F2.1 LRRC1 LRRC38 MALL MAP3K9 MAPKAPK2 MARCHF3 MCTP2 MECR MFSD6
MICOS10-NBL1 MIEF2 MPPE1 MROH1 MST1P2 MX2 MYO5C MYOM3 N4BP3 NAMPTP1 NBPF11 NCKAP5 NECAB2 NFKBIB NIPAL3 NLRP2 NLRP3 NMNAT2 NOMO2 NOMO3 NPIPB3 NTMT1 NTN4 OCLN OFD1
OPTN OTUD1 OTX2 PAQR5 PARD6A PAX6 PDE8B PDPN PDXDC2P PERP PGBD5 PILRA PILRB PIM1 PKD1L2 PKP4 PLCD3 PLEKHA1 PLEKHF2 PLGLB2 PLXNA1 PMS2P10 PMS2P7 PNPLA4 PNPLA7
POLR1G PRKCI PRMT2IP PRPS1 PRR15 PRSS27 PTCHD4 PTPN3 PXN RAB17 RANGAP1 RAPGEF5 RASAL2 RASGEF1A REEP5 RGPD2 RHOD RIGI RNF144B RP11-1212A22.1 RP11-561C5.4 RP11-756P10.3 RP5-864K19.6 RPL9 RRP12
S100A1 S100A4 SCRIB SEC11C SH3BP5L SHROOM3 SIAH2 SIGLEC15 SLC15A2 SLC22A15 SLC23A2 SLC24A3 SLC30A2 SLC31A2 SLC35G1 SLC48A1 SLC66A2 SLFN11 SMKR1 SNORC SOD3 SPATA22 SPDYE16 SPDYE2 SPSB3
SQOR SRGAP2D STAG3L5P TAF4B TANGO2 TBC1D29P TBL3 THSD1 TMEM132A TMEM147 TPBGL TPCN1 TPD52L1 TPRG1L TPTEP1 TRAPPC2 TSPAN1 TSPAN12 TTC9 UPK3BL1 WDR45 ZMIZ2 ZMYND19 ZNF252P ZNF536

Set: Recapitulate Predilection Doxorubicin-Induced Cardiotoxicity GSE76314 1
Study: GSE76314
